Organism: Homo sapiens
Source: Harmonizome dataset Tahoe Therapeutics Tahoe 100M Perturbation Atlas
Set type: drug perturbation
Association: gene-drug perturbation associations by differential expression of gene following drug perturbation
Measurement: gene expression by RNA-seq

Increased expression (55):
FN1, PDE4D, EFNA5, IMMP2L, GPC6, DST, FMN1, RORA, PDE10A, PCBP3, CUX1, PTPRM, STC1, GAPDH, EGFR, PLOD2, MYO1E, ARIH1, PCBP2, SLTM, PSD3, PITPNC1, NDRG1, NHSL1, ASH1L,
PARD3, ROBO1, ERRFI1, EPS8, FNDC3B, RBMS3, CDH13, NKD1, RPLP2, NSMCE2, HSP90B1, ATXN1, AGAP1, VMP1, NFAT5, CANX, ANKRD11, PTPN12, MT2A, SMYD3, VIM, BPTF, CTNNA1, SND1, VCL,
ENO1, EGR1, GBE1, TBC1D22A, SGIP1

Decreased expression (63):
ROBO2, HSPA5, TMSB10, ELOF1, TXNIP, LMO7, HSP90AA1, RPL35A, MMAB, TAX1BP1, B2M, ACTG1, SEMA3A, CALD1, NUCKS1, TRIO, AKAP13, MACF1, RNF145, HMGA2, FLNB, IGF2BP2, PGK1, EXT1, PTK2,
AOPEP, PRRC2C, PTMA, HNRNPH1, NCOA2, RBM25, N4BP2L2, SETD5, UBC, RNF213, PHLDA1, RPL26, GOLGA4, P4HA1, HLA-B, DCBLD2, NAP1L1, CCNI, NAV2, CD55, SEC31A, ZBTB20, MYCBP2, PKM, PABPC1,
CD44, TMTC2, MAML2, FNDC3A, PRKCA, ASPH, SREK1, SERPINE2, SPAG9, CSNK1A1, SERPINE1, RAD51B, AKAP12

Set: XRK3F2_NCI-H596
XRK3F2 perturbation in NCI-H596 cell line (Tahoe Therapeutics)
